BRD-K45525014
Homo sapiens, Harmonizome dataset LINCS L1000 CMAP Chemical Perturbation Consensus Signatures

Set type: small molecule perturbation
Association: gene-small molecule associations by differential expression of gene following small molecule perturbation
Measurement: gene expression by L1000 assay

Increased expression (3):
MYLK3 PSMD10 ZC2HC1C

Decreased expression (52):
- RPS6 (ribosomal protein S6)
- RPL4 (ribosomal protein L4)
- RPS16 (ribosomal protein S16)
- RPL13A (ribosomal protein L13a)
- RPL6 (ribosomal protein L6)
- NACA (nascent polypeptide associated complex subunit alpha)
- RPL18 (ribosomal protein L18)
- RPL22 (ribosomal protein L22)
- RPL17 (ribosomal protein L17)
- RPL5 (ribosomal protein L5)
- RPL11 (ribosomal protein L11)
- RPL3 (ribosomal protein L3)
- RPL8 (ribosomal protein L8)
- RPL24 (ribosomal protein L24)
- RPS25 (ribosomal protein S25)
- RPS29 (ribosomal protein S29)
- RPL38 (ribosomal protein L38)
- RPL13 (ribosomal protein L13)
- CRYAA (crystallin alpha A)
- RPS8 (ribosomal protein S8)
- RACK1 (receptor for activated C kinase 1)
- RPS13 (ribosomal protein S13)
- TPT1 (tumor protein, translationally-controlled 1)
- RPL12 (ribosomal protein L12)
- RPS2 (ribosomal protein S2)
- RPL36AL (ribosomal protein L36a like)
- RPLP2 (ribosomal protein lateral stalk subunit P2)
- RPL19 (ribosomal protein L19)
- HHLA1 (HHLA1 neighbor of OC90)
- RPS19 (ribosomal protein S19)
- CER1 (cerberus 1, DAN family BMP antagonist)
- RPL10A (ribosomal protein L10a)
- RPL21 (ribosomal protein L21)
- EEF1B2 (eukaryotic translation elongation factor 1 beta 2)
- OR10H3 (olfactory receptor family 10 subfamily H member 3)
- RPL28 (ribosomal protein L28)
- RPL31 (ribosomal protein L31)
- SLC7A9 (solute carrier family 7 member 9)
- RPS3A (ribosomal protein S3A)
- RPS24 (ribosomal protein S24)
- HLA-F-AS1 (HLA-F antisense RNA 1)
- NOP53 (NOP53 ribosome biogenesis factor)
- RPS3 (ribosomal protein S3)
- PTH1R (parathyroid hormone 1 receptor)
- MYL6 (myosin light chain 6)
- ABCD4 (ATP binding cassette subfamily D member 4)
- GRPR (gastrin releasing peptide receptor)
- FRMD8 (FERM domain containing 8)
- NEU3 (neuraminidase 3)
- POU5F1B (POU class 5 homeobox 1B)
- IL1RAPL2 (interleukin 1 receptor accessory protein like 2)
- KRTAP5-8 (keratin associated protein 5-8)
